# Diallyl-Phthalate

Organism: Homo sapiens
Source: Enrichr library LINCS L1000 Chem Pert Consensus Sigs
Set type: genes differentially expressed after treatment with a drug or compound
Resource: https://maayanlab.cloud/sigcom-lincs/#/Download

Up-regulated or higher (247):
ABCA8, ABCD3, ADAT1, AGR2, AKAP1, AKAP11, AKAP12, AKAP9, ANKMY2, ARHGAP29, ARHGAP45, ARPC1B, ASNS, AVL9, BACE2, BASP1, BCHE, BEX1, BTN3A2, C1S, C2CD5, CA12, CAMK2N1, CANT1, CAPN1,
CARD8, CAST, CBX1, CCDC47, CCND2, CCNF, CCNG2, CD36, CDH1, CDKN2A, CFB, CHN2, CKB, CLCA1, CNDP2, COBL, COL3A1, CPB1, CRIP1, CTNND2, CTSV, CXCL1, CXCL14, CXCL2, CXCL3,
CXCL5, CXCL6, DAAM1, DACH1, DDX17, DIO2, DLD, DMD, DNAJA3, DNAJC12, DNAJC15, DUSP5, EIF1AY, ERBIN, ERGIC2, ESR1, FABP1, FAM3C, FBXW7, FCGBP, FKBP11, FMOD, FRZB, GALNT3, GALNT6,
GATA3, GCLM, GGCT, GGH, GNAS, GOLGA8A, GOLM1, GPM6A, GSAP, HBB, HILPDA, HK2, HLA-B, HPGD, HSPA8, IFI16, IFI27, IGF1, IGF2BP3, IGHMBP2, IL6ST, INSIG1, ITM2A, JCHAIN, KDM5D,
KIF5C, KLK5, LAMA3, LDHB, LGALS3, LSM5, LTB, LTF, LUM, LXN, LY6E, MAN2A1, MAPK13, MARCKS, MDFIC, MEF2C, MFHAS1, MICAL3, MLPH, MMP11, MPHOSPH8, MRPS2, MRPS30, MSX1, MUC1,
NAV2, NCALD, NCAM1, NCOA2, NEDD9, NES, NFATC3, NGRN, NR2F6, NRCAM, NRIP1, NRN1, OLFM1, OPN3, OXCT1, P2RY14, P4HB, P4HTM, PAEP, PANK3, PCNA, PDGFRA, PDIA3, PDIA4, PEG10,
PEX11A, PGGHG, PKIA, PLEKHJ1, PMS1, PODXL, POLG2, PON2, POU2AF1, PPBP, PPP2R5E, PRC1, PRKAR1A, PTCH1, PTGES, PTN, PTP4A3, PURA, PUS7, RAB38, RAD23B, RARRES1, RBM47, RBP1, RFC2,
RMND1, RNF187, RPS4Y1, RRS1, RUBCN, RXRA, S100A10, SCGB1D2, SCGB2A2, SCUBE2, SDF2L1, SDF4, SEC16A, SERPINA1, SERPINA5, SH3YL1, SLC16A6, SLC26A3, SLC2A3, SLC39A14, SNX11, SORBS2, SOX9, SP3, SPEN,
SPINK1, SPRY1, SPTSSA, SRPX, ST6GALNAC2, STARD13, STC1, STC2, STK10, SUCLG2, SUN1, SYBU, SYCP2, SYNE1, TBC1D9, TBXA2R, TCIM, TFF1, TFF3, TFPI2, TGIF1, TMEM168, TMEM176B, TNIP1, TNS3,
TOM1L1, TPBG, TPD52, TPST2, TRIM22, TRIM37, TRIP6, TSPAN12, TSPAN13, TSPAN7, TTC39A, TTN, UBQLN2, UGDH, UGT2B4, VIM, VOPP1, WLS, WSB1, ZFP36L1, ZNF586, ZNF638

Down-regulated or lower (246):
AAMDC, ABCC4, ACOX2, ADAMTS1, ADO, ADRB2, AHNAK2, AKR1B10, AKR1C1, AKR1C2, ALDH1A3, ANXA1, AOC1, AOPEP, AOX1, APH1A, APOC2, AQP1, AXL, BCAT1, BCL2, BICC1, BMP6, BMX, BPIFA1,
BST1, CALB1, CALM3, CALR, CASP2, CAVIN3, CBR3, CCL19, CCN5, CD1B, CD1E, CD38, CD7, CDA, CDH13, CEACAM5, CEACAM6, CEMIP, CHN1, CHRNA9, CLDN10, CLEC2B, CLEC5A, CLEC7A, COL11A1,
COL4A3, COL9A2, COMP, CRISP3, CSRP2, CST3, CST7, CSTA, CTNNAL1, CTNND1, CTSZ, CYBB, CYP1B1, DEF8, DEFB1, DEPTOR, DHRS9, DKK1, DNAJB4, DNAJC6, DOCK4, DOK5, DPP4, DPYD, DZIP1,
EIF5, EIF5A, ENC1, EOGT, EREG, ERG, FAM107A, FAM171A1, FCER1A, FOSL2, FSD1, FXYD2, G0S2, GABARAPL1, GADD45GIP1, GAPDH, GAS1, GCA, GLS, GNA11, GPATCH8, GPC4, GPER1, GPX3, GREM1,
GSTT1, HBEGF, HEBP2, HOMER2, HOXA10, HOXC10, HOXD1, HSD11B1, HSD17B11, ID1, ID2, IDH2, IGLL1, IKZF1, IL18, IL7R, IMPA2, INHBA, INSM1, ITGAE, KCNJ15, KLK11, KRT16, KRT6A, LAP3,
LEPROT, LITAF, LPAR6, LTBP2, LYN, LZTS3, MAL, MAMLD1, MCCC1, MCTP1, MECOM, MED28, MMP1, MMP10, MPO, MS4A4A, NDRG1, NKX3-1, NMU, NOX4, NPY, NQO2, NR1D2, NTS, NUPR1,
NUSAP1, NXN, OGFRL1, OLR1, OSR2, PBX3, PDE10A, PDGFC, PDHX, PDZD2, PERP, PHLDA2, PHYH, PLCB1, PLN, PLSCR3, PPARG, PPP2R3A, PRB4, PRDX2, PRKAR2B, PRKCA, PRMT1, PROM1, PRPF4,
PRR16, PXMP2, QPCT, RAB32, RAB40B, RBP4, RECK, RNASE1, RRAS, S100A2, S100A7, SC5D, SCG5, SDC1, SDC2, SERPINB1, SERPINE1, SGMS1, SH3TC1, SHB, SIRPA, SLAMF8, SLC16A4, SLC17A3, SLC22A4,
SLC2A5, SLC3A1, SLCO4C1, SOBP, SORL1, SOX11, SPART, SPOCK1, SPRR1B, SRD5A1, SRPX2, SSBP2, STAT4, STATH, STK26, STK38L, SUSD4, TBXAS1, TFDP2, TGFA, THBD, THBS1, TIAM1, TIMP3, TLR2,
TLR4, TMX4, TNFAIP8, TNFRSF11B, TNFRSF12A, TPD52L1, TPSAB1, TREM2, TSPYL5, TUBA1A, TUFT1, TXNDC9, TXNIP, VAMP5, VAMP8, VAT1, VLDLR, WT1, WWTR1, XYLT1, YBX3
